Organism: Homo sapiens
Source: Harmonizome dataset Tahoe Therapeutics Tahoe 100M Perturbation Atlas
Set type: drug perturbation
Association: gene-drug perturbation associations by differential expression of gene following drug perturbation
Measurement: gene expression by RNA-seq

Increased expression (100):
IGF2 GRAMD1B HSP90AA1 P4HB AKAP12 VIM CENPF TPM3 ERRFI1 HDGF RPS12 EGR1 HDAC9 BIRC3 PM20D1 EEF2 LDHA KIF5B IGFBP3 PNN FGB CITED2 GPRC5A MKI67 BNIP3L
EEF1A1 HSP90AB1 MSN RPL26 LOC102724023 TOP2A HNRNPA1 CYP24A1 HADHA PRRC2C DGKD PYGL EEF1G ANP32E PCBP1 EIF4G1 TPM4 GOLGA4 ITGA2 RPL37 EIF3A ATF4 RPS17 PITPNC1 RACK1
ITGA6 STC1 HMGA1 RPS2 KTN1 LAMB1 PABPN1 AP2B1 SMOC1 DOCK5 APLP2 OSMR AKAP17A SERBP1 VMP1 UBXN4 AURKA MYADM SRRM2 ALCAM AGAP1 EIF5B SFSWAP MACF1 P3H2
TGFB2 DDX27 BRD2 EGFR PPP1R15A DCAF8 GBE1 PRPF8 RBM8A OS9 CCL5 TMA7 MYH9 NACA YBX1 HNRNPDL ATP1B3 SRRM1 USP36 USP8 SUPT16H PPP3CA AKAP9 CENPE FLNA

Decreased expression (100):
GAPDH, HSPA5, PARD3, FTL, PDE4D, ROBO2, ZFAND3, TRIO, TMSB10, LPP, PABPC1, LANCL1, RPL19, IER3, FMNL2, AHNAK, S100A10, USP3, TXNRD1, HSP90B1, DOCK4, MARCHF6, RICTOR, CYP1B1, FTH1,
TFPI2, TPD52, COXFA4L3, RAD21, EIF3H, PPP2R2A, DNAJC1, RERE, FUS, RPS4Y1, FNDC3B, RAB1A, MT2A, HIF1A, WAC, RPLP0, PTPRM, SLC7A11, PTK2, MAP3K20, ARID1B, UBE2G1, COG5, RPS15, APP,
UBASH3B, CYRIB, NCOR1, CALM2, TNPO1, FNBP1L, RASSF8, IMMP2L, TPT1, CCNY, NEK7, ENAH, RPS5, RPL8, NFAT5, SLC38A1, GARS1, H1-0, PPP6R3, MKLN1, CHN1, HNRNPH1, ANXA2, HIBADH, SIPA1L1,
FTO, ECT2, PRR16, KDM3A, CDKAL1, HYCC2, CAPZA1, RLF, RPS21, ANKRD28, CAPZA2, SETD5, ELL2, RHEB, HP1BP3, HMGCS1, PUM1, RPS24, TAF15, VEZT, MLLT10, WWOX, ARID4B, ACTG1, CSGALNACT1

Gene list: Verteporfin_NCI-H2030
Verteporfin perturbation in NCI-H2030 cell line (Tahoe Therapeutics)
